Set: CPC013 PC3 6H-BRD-K06765193-10.0
Species: Homo sapiens
Database: Enrichr library LINCS L1000 Chem Pert
Set type: genes differentially expressed after treatment with a drug or compound
Resource: https://clue.io/

Up-regulated or higher (58):
- ADARB1 (adenosine deaminase RNA specific B1)
- ADH5 (alcohol dehydrogenase 5 (class III), chi polypeptide)
- AKAP8L (A-kinase anchoring protein 8 like)
- ALDOB (aldolase, fructose-bisphosphate B)
- ANK1 (ankyrin 1)
- ANKRD36BP2 (ankyrin repeat domain 36B pseudogene 2)
- APOE (apolipoprotein E)
- APOOL (apolipoprotein O like)
- BNC2 (basonuclin zinc finger protein 2)
- C6orf62 (chromosome 6 open reading frame 62)
- CAPRIN1 (cell cycle associated protein 1)
- CASKIN2 (CASK interacting protein 2)
- CDHR1 (cadherin related family member 1)
- CUL4B (cullin 4B)
- DICER1 (dicer 1, ribonuclease III)
- DMP1 (dentin matrix acidic phosphoprotein 1)
- DTL (denticleless E3 ubiquitin protein ligase adapter)
- DYNC1LI2 (dynein cytoplasmic 1 light intermediate chain 2)
- EDA (ectodysplasin A)
- ERG (ETS transcription factor ERG)
- ERGIC3 (ERGIC and golgi 3)
- GABPB1 (GA binding protein transcription factor subunit beta 1)
- GGCX (gamma-glutamyl carboxylase)
- HMOX1 (heme oxygenase 1)
- HOMER2 (homer scaffold protein 2)
- HSP90B1 (heat shock protein 90 beta family member 1)
- HSPH1 (heat shock protein family H (Hsp110) member 1)
- IGHM (immunoglobulin heavy constant mu)
- IL17RC (interleukin 17 receptor C)
- INVS (inversin)
- ITPR2 (inositol 1,4,5-trisphosphate receptor type 2)
- JMJD7 (jumonji domain containing 7)
- KIAA0319 (KIAA0319)
- KLHL21 (kelch like family member 21)
- LAP3 (leucine aminopeptidase 3)
- MAPRE3 (microtubule associated protein RP/EB family member 3)
- MATCAP2 (microtubule associated tyrosine carboxypeptidase 2)
- MCTP1 (multiple C2 and transmembrane domain containing 1)
- MELK (maternal embryonic leucine zipper kinase)
- NR4A2 (nuclear receptor subfamily 4 group A member 2)
- OGN (osteoglycin)
- PHGDH (phosphoglycerate dehydrogenase)
- PKLR (pyruvate kinase L/R)
- POLD4 (DNA polymerase delta 4, accessory subunit)
- PRB1 (proline rich protein BstNI subfamily 1)
- PTK2B (protein tyrosine kinase 2 beta)
- PTMA (prothymosin alpha)
- RFC5 (replication factor C subunit 5)
- RNF34 (ring finger protein 34)
- SMC1A (structural maintenance of chromosomes 1A)
- SOX11 (SRY-box transcription factor 11)
- SYNGR3 (synaptogyrin 3)
- TADA3 (transcriptional adaptor 3)
- TJAP1 (tight junction associated protein 1)
- TRAM2 (translocation associated membrane protein 2)
- TUBB6 (tubulin beta 6 class V)
- YTHDF2 (YTH N6-methyladenosine RNA binding protein F2)
- ZNF586 (zinc finger protein 586)

Down-regulated or lower (27):
- ATF1 (activating transcription factor 1)
- CLDN7 (claudin 7)
- GPD2 (glycerol-3-phosphate dehydrogenase 2)
- PTPRK (protein tyrosine phosphatase receptor type K)
- SMARCA4 (SWI/SNF related BAF chromatin remodeling complex subunit ATPase 4)
- HNRNPH3 (heterogeneous nuclear ribonucleoprotein H3)
- CARD8 (caspase recruitment domain family member 8)
- ATP2B1 (ATPase plasma membrane Ca2+ transporting 1)
- CTRB2 (chymotrypsinogen B2)
- TARBP1 (tRNA guanosine 2 -O-methyltransferase TARBP1)
- BAHCC1 (BAH domain and coiled-coil containing 1)
- CLN8 (CLN8 transmembrane ER and ERGIC protein)
- DLEC1 (DLEC1 cilia and flagella associated protein)
- NOS3 (nitric oxide synthase 3)
- BUB1 (BUB1 mitotic checkpoint serine/threonine kinase)
- DCAF6 (DDB1 and CUL4 associated factor 6)
- RUVBL1 (RuvB like AAA ATPase 1)
- ZXDC (ZXD family zinc finger C)
- SPAG7 (sperm associated antigen 7)
- ARID5B (AT-rich interaction domain 5B)
- GFAP (glial fibrillary acidic protein)
- EPCAM (epithelial cell adhesion molecule)
- ZXDB (zinc finger X-linked duplicated B)
- CPNE6 (copine 6)
- OR2B2 (olfactory receptor family 2 subfamily B member 2)
- ZNF287 (zinc finger protein 287)
- SLC1A4 (solute carrier family 1 member 4)
